CPC006 U937 6H-bay 11-7821-10.0
Homo sapiens, Enrichr library LINCS L1000 Chem Pert

Set type: genes differentially expressed after treatment with a drug or compound
Resource: https://clue.io/

Up-regulated or higher (131):
- PRRC2C (proline rich coiled-coil 2C)
- TAF4 (TATA-box binding protein associated factor 4)
- ALDH1L1 (aldehyde dehydrogenase 1 family member L1)
- TBC1D1 (TBC1 domain family member 1)
- DNTTIP2 (deoxynucleotidyltransferase terminal interacting protein 2)
- CDH3 (cadherin 3)
- FOXC2 (forkhead box C2)
- ANK1 (ankyrin 1)
- GRM4 (glutamate metabotropic receptor 4)
- PPM1H (protein phosphatase, Mg2+/Mn2+ dependent 1H)
- CYLD (CYLD lysine 63 deubiquitinase)
- IGHM (immunoglobulin heavy constant mu)
- HSPH1 (heat shock protein family H (Hsp110) member 1)
- ALG12 (ALG12 alpha-1,6-mannosyltransferase)
- TBC1D9B (TBC1 domain family member 9B)
- CPOX (coproporphyrinogen oxidase)
- NSDHL (NAD(P) dependent 3-beta-hydroxysteroid dehydrogenase NSDHL)
- CCL2 (C-C motif chemokine ligand 2)
- AAK1 (AP2 associated kinase 1)
- ELAVL1 (ELAV like RNA binding protein 1)
- PRPF18 (pre-mRNA processing factor 18)
- ACAA2 (acetyl-CoA acyltransferase 2)
- ARHGAP12 (Rho GTPase activating protein 12)
- FBXO21 (F-box protein 21)
- FRMPD4 (FERM and PDZ domain containing 4)
- ADRA1A (adrenoceptor alpha 1A)
- ANKRD12 (ankyrin repeat domain 12)
- TJAP1 (tight junction associated protein 1)
- CD81 (CD81 molecule)
- IFRD1 (interferon related developmental regulator 1)
- STX1A (syntaxin 1A)
- IFNA14 (interferon alpha 14)
- LIN7A (lin-7 cell polarity scaffold A)
- NR0B2 (nuclear receptor subfamily 0 group B member 2)
- PCMT1 (protein-L-isoaspartate (D-aspartate) O-methyltransferase)
- CMAS (cytidine monophosphate N-acetylneuraminic acid synthetase)
- MAPK1IP1L (mitogen-activated protein kinase 1 interacting protein 1 like)
- CAPRIN1 (cell cycle associated protein 1)
- HNF4G (hepatocyte nuclear factor 4 gamma)
- MACO1 (macoilin 1)
- MELK (maternal embryonic leucine zipper kinase)
- COX7C (cytochrome c oxidase subunit 7C)
- CTSS (cathepsin S)
- IL16 (interleukin 16)
- XK (X-linked Kx blood group antigen, Kell and VPS13A binding protein)
- DDX31 (DEAD-box helicase 31)
- CFH (complement factor H)
- C6orf62 (chromosome 6 open reading frame 62)
- PKP3 (plakophilin 3)
- LAP3 (leucine aminopeptidase 3)
- MTA1 (metastasis associated 1)
- PPP2R5D (protein phosphatase 2 regulatory subunit B'delta)
- RGS9 (regulator of G protein signaling 9)
- ABR (ABR activator of RhoGEF and GTPase)
- MAPRE3 (microtubule associated protein RP/EB family member 3)
- ENSA (endosulfine alpha)
- BTD (biotinidase)
- ARHGEF6 (Rac/Cdc42 guanine nucleotide exchange factor 6)
- CCKAR (cholecystokinin A receptor)
- ITGBL1 (integrin subunit beta like 1)
- CD164 (CD164 molecule)
- DAPK1 (death associated protein kinase 1)
- LILRA6 (leukocyte immunoglobulin like receptor A6)
- ABCA5 (ATP binding cassette subfamily A member 5)
- ESR1 (estrogen receptor 1)
- ACD (ACD shelterin complex subunit and telomerase recruitment factor)
- DSG2 (desmoglein 2)
- CEP68 (centrosomal protein 68)
- POLD4 (DNA polymerase delta 4, accessory subunit)
- ANK2 (ankyrin 2)
- AFF1 (ALF transcription elongation factor 1)
- CAPN11 (calpain 11)
- HSP90B1 (heat shock protein 90 beta family member 1)
- MTCL1 (microtubule crosslinking factor 1)
- IGF1R (insulin like growth factor 1 receptor)
- ADCYAP1 (adenylate cyclase activating polypeptide 1)
- ITPR1 (inositol 1,4,5-trisphosphate receptor type 1)
- SYNRG (synergin gamma)
- CHD5 (chromodomain helicase DNA binding protein 5)
- TM2D3 (TM2 domain containing 3)
- SYNGR3 (synaptogyrin 3)
- IL17RC (interleukin 17 receptor C)
- PTPRC (protein tyrosine phosphatase receptor type C)
- JAG2 (jagged canonical Notch ligand 2)
- CLU (clusterin)
- HUNK (hormonally up-regulated Neu-associated kinase)
- EXOSC4 (exosome component 4)
- TCTN1 (tectonic family member 1)
- ABI2 (abl interactor 2)
- HUS1 (HUS1 checkpoint clamp component)
- NUDT9 (nudix hydrolase 9)
- CCZ1 (CCZ1 vacuolar protein trafficking and biogenesis associated)
- ARHGAP19 (Rho GTPase activating protein 19)
- CREB1 (cAMP responsive element binding protein 1)
- AP3S2 (adaptor related protein complex 3 subunit sigma 2)
- CCL25 (C-C motif chemokine ligand 25)
- DPM2 (dolichyl-phosphate mannosyltransferase subunit 2, regulatory)
- CRBN (cereblon)
- MTHFD2 (methylenetetrahydrofolate dehydrogenase (NADP+ dependent) 2, methenyltetrahydrofolate cyclohydrolase)
- PTK2B (protein tyrosine kinase 2 beta)
- SMC1A (structural maintenance of chromosomes 1A)
- NEU2 (neuraminidase 2)
- ZNF586 (zinc finger protein 586)
- RELB (RELB proto-oncogene, NF-kB subunit)
- AURKA (aurora kinase A)
- LSM14A (LSM14A mRNA processing body assembly factor)
- XRCC4 (X-ray repair cross complementing 4)
- CEP104 (centrosomal protein 104)
- CROCCP3 (CROCC pseudogene 3)
- TNK2 (tyrosine kinase non receptor 2)
- DTL (denticleless E3 ubiquitin protein ligase adapter)
- NR3C1 (nuclear receptor subfamily 3 group C member 1)
- CD93 (CD93 molecule)
- ALDOB (aldolase, fructose-bisphosphate B)
- MIA2 (MIA SH3 domain ER export factor 2)
- PRNP (prion protein (Kanno blood group))
- DICER1 (dicer 1, ribonuclease III)
- LILRB3 (leukocyte immunoglobulin like receptor B3)
- CLN3 (CLN3 lysosomal/endosomal transmembrane protein, battenin)
- CILP (cartilage intermediate layer protein)
- GTF3C2 (general transcription factor IIIC subunit 2)
- MPZL1 (myelin protein zero like 1)
- HOXB8 (homeobox B8)
- HFE (homeostatic iron regulator)
- TRAM2 (translocation associated membrane protein 2)
- CLIP1 (CAP-Gly domain containing linker protein 1)
- NR0B1 (nuclear receptor subfamily 0 group B member 1)
- LETM1 (leucine zipper and EF-hand containing transmembrane protein 1)
- ERLIN1 (ER lipid raft associated 1)
- NPAS1 (neuronal PAS domain protein 1)
- CDK16 (cyclin dependent kinase 16)

Down-regulated or lower (56):
- ANGPT2 (angiopoietin 2)
- ASMT (acetylserotonin O-methyltransferase)
- ARHGAP35 (Rho GTPase activating protein 35)
- ZNF821 (zinc finger protein 821)
- GPR135 (G protein-coupled receptor 135)
- ASGR2 (asialoglycoprotein receptor 2)
- FBN1 (fibrillin 1)
- ZZEF1 (zinc finger ZZ-type and EF-hand domain containing 1)
- LPGAT1 (lysophosphatidylglycerol acyltransferase 1)
- RAI14 (retinoic acid induced 14)
- CEBPE (CCAAT enhancer binding protein epsilon)
- CD68 (CD68 molecule)
- ECEL1 (endothelin converting enzyme like 1)
- AMBN (ameloblastin)
- CASKIN2 (CASK interacting protein 2)
- EPHX2 (epoxide hydrolase 2)
- SESN1 (sestrin 1)
- CYP3A43 (cytochrome P450 family 3 subfamily A member 43)
- NQO2 (N-ribosyldihydronicotinamide:quinone dehydrogenase 2)
- CD24 (CD24 molecule)
- CEP57 (centrosomal protein 57)
- DHX29 (DExH-box helicase 29)
- GALR3 (galanin receptor 3)
- GNRHR (gonadotropin releasing hormone receptor)
- ZSCAN12 (zinc finger and SCAN domain containing 12)
- CD27 (CD27 molecule)
- DLK2 (delta like non-canonical Notch ligand 2)
- BNIP3L (BCL2 interacting protein 3 like)
- ATP9A (ATPase phospholipid transporting 9A)
- ETHE1 (ETHE1 persulfide dioxygenase)
- IER3 (immediate early response 3)
- ZSCAN16 (zinc finger and SCAN domain containing 16)
- CREBBP (CREB binding lysine acetyltransferase)
- RASGRF1 (Ras protein specific guanine nucleotide releasing factor 1)
- FBP2 (fructose-bisphosphatase 2)
- VPS26C (VPS26 endosomal protein sorting factor C)
- INPP1 (inositol polyphosphate-1-phosphatase)
- NPC1 (NPC intracellular cholesterol transporter 1)
- ZNF862 (zinc finger protein 862)
- APRT (adenine phosphoribosyltransferase)
- FGA (fibrinogen alpha chain)
- ZNHIT2 (zinc finger HIT-type containing 2)
- SOX11 (SRY-box transcription factor 11)
- GATA3 (GATA binding protein 3)
- BEND5 (BEN domain containing 5)
- TNFRSF4 (TNF receptor superfamily member 4)
- KDSR (3-ketodihydrosphingosine reductase)
- CAST (calpastatin)
- CASP6 (caspase 6)
- ATXN7L1 (ataxin 7 like 1)
- BET1 (Bet1 golgi vesicular membrane trafficking protein)
- CDK6 (cyclin dependent kinase 6)
- EDA2R (ectodysplasin A2 receptor)
- IPO13 (importin 13)
- DCK (deoxycytidine kinase)
- CDK10 (cyclin dependent kinase 10)
